# Cell-essential genes in PCI-38

Organism: Homo sapiens
Source: BioGRID ORCS
Library: Human CRISPR Library v.1.1 (CRISPRn, knockout, Cas9)
Format: Pool, negative selection
Genes scored: 17995
Analysis: BAGEL
Hit criterion: Score.1 (Bayes Factor) > 0.0
Study: Behan FM (2019), PMID 30971826

Genes with a Scaled Bayesian Factor (BF) greater than 0 were identified as fitness genes (hits) for this cell line in this CRISPR screen. The modified BAGEL analysis computed gene-level BFs by the sgRNAs by averaging them instead of summing them. A 5% FDR threshold was used.

Hits (1875):
DTL, DKC1, DHX9, DHX37, DHDDS, DDX54, DARS1, DAD1, CTDP1, CSE1L, INTS11, CPSF3, COPS5, CKAP5, CENPA, CDK1, CDC27, CCT8, CCNK, CCND1, BIRC6, BIRC5, BCL2L2-PABPN1, BCAS2, AURKB,
ATP6V1C1, ATP6V0C, ATP2A2, ARL2, ARIH1, ANAPC1, ALG2, ALG1L1P, ALG1, ALDOA, ABCE1, TSLIG1, YARS1, XRCC6, WDR75, WDR33, WDR1, VPS25, UBTF, UBR4, UBL5, UBE2M, UBE2I, UBA52, TUBA1C,
TUBA1B, TSR2, TRMT112, TRIAP1, TRAPPC3, TOP2A, TIMM13, THOC2, TCP1, TBCB, TBC1D3F, SUPT5H, SRP54, SRP19, SRBD1, SPC24, SOD1, SNRPG, SNRPF, SNRPE, SNRPD3, SNRPD1, SNRPA1, SNRNP200, SMU1,
PRELID3B, SF3B5, SF3B3, SF3B6, SF3A3, SF1, SEC61A1, SARS1, SACM1L, RUVBL2, RSL24D1, RRM1, RPS8, RPS7, RPS4X, RPS3, RPS29, RPS28, RPS21, RPS20, RPS19, RPS15A, RPS15, RPS14, RPS12,
RPS11, RPL7A, RPL7, RPL5, RPL38, RPL37A, RPL36A, RPL36, RPL34, RPL32, RPL31, RPL30, RPL3, RPL27A, RPL26, RPL23A, RPL23, RPL21, RPL19, RPL18A, RPL17, RPL15, RPL13A, RPL13, RPL11,
RPA3, RGPD6, RCC1, RBM17, RBM14, RAN, RAD51, QARS1, PSMG4, PSMD6, PSMC6, PSMB3, PSMB1, PSMA6, PSMA2, PRPF38A, PRPF19, PRMT1, PPP2CA, PPIAL4G, POP5, POP4, POLR2L, POLR2K, POLR2B,
POLR2A, POLD1, PMPCB, PLK4, PLK1, PHB2, PHB1, PCBP1, PAK1IP1, LTO1, NUBP1, NSF, NPIPA5, NOP58, NIFK, SNU13, NELFCD, NEDD8, NEDD1, NDC1, CIAO3, MYC, METAP1, MED6, MDN1,
MAD2L1, LYRM4, LSM3, LSM2, LRR1, LONP1, LCE1E, KIF23, KIF11, IARS1, HSPA9, HSPA8, HNRNPL, HJURP, H3C13, H3C14, H2BC21, H2BC7, GTPBP4, GPN2, RACK1, GINS2, FAM86B1, ESPL1, ERVW-1,
ERH, ERCC2, EIF6, EIF4A1, EIF3F, EIF3CL, EIF3B, EIF2B2, EIF1AX, EEF2, KCMF1, RBX1, GMPS, LSM5, TOP3A, POLR3B, EEF1A1, ATP6V0D1, HAUS4, CNOT3, TUBG1, ANAPC10, DHFR, EIF2B5, RFC5,
POLR2D, POLR2C, PSMD3, COPB1, ACTL6A, SNRNP27, OGT, GMPPB, UTP20, PFDN5, PKMYT1, ERCC3, ORC6, MAK16, NAA50, CHMP6, ACTR10, PCID2, DDX47, ATP6V1A, FARSB, POLA2, WDR18, SMC6, KPNB1,
CRNKL1, ATP6V1B2, PFDN2, GGPS1, CINP, RPA1, NAT10, KANSL2, PRPF38B, UXT, SRSF2, SART3, U2AF1, RPL10A, POLR1B, ABCB7, CDT1, POLR1F, EIF3A, RPN2, SUPT16H, UTP6, PSMD11, EIF3I, DTYMK,
CLP1, CCT3, TRNT1, RPP38, RHEB, UBA6, SMC1A, POLR2F, SOD2, SUPV3L1, PAFAH1B1, MED14, COPB2, TXNL4B, TRAPPC1, RIOK1, GTF2B, PSMD12, PCNA, SS18L2, ALYREF, PUF60, PRPF31, HMGCS1, DBR1,
TTC1, CTPS1, ISCU, SDAD1, NUTF2, RPF2, CDIPT, PSMD13, DCP2, WDR43, RPS23, CDC7, CDC37, RPLP2, MED4, LAS1L, RPS5, SRSF3, DYNC1I2, ADSL, PRPF40A, PSMA3, EIF5A, SPC25, UTP4,
TUBB, SRSF1, WDR77, EXOSC6, PPP1R8, RRN3, PPP4C, CENPM, SSU72, PPIL2, CDC16, PNPT1, TBCA, DYNLRB1, VCP, NCBP2, PSMB6, NUS1, RPL6, BUB3, DHX15, MFAP1, NOP56, ATP5F1A, PRELID1,
RPL8, PGGT1B, HSPE1, GTF2A2, UPF2, CPSF2, SNRNP25, NUP155, RANGAP1, NOP2, RPL7L1, GTF2E2, CCNA2, NUP93, TTC27, PSMA1, CWC22, PPAN, SEC13, RBBP4, IPO11, EFTUD2, PRMT5, CARS1, MCM7,
DDX56, TONSL, ADAR, PSMB4, SMG6, YRDC, TUBGCP4, CSNK1A1, DHPS, CHEK1, TTI1, FNTB, LSM7, TFAP4, GINS1, SEH1L, PSMA5, RBMX, NSL1, SASS6, XRCC5, ACTR2, MCM3AP, RPSA, MED11,
NGDN, RCL1, MED20, ECD, RPL12, NCBP1, ZPR1, RPS18, DNTTIP2, RBM25, MCM2, ALG14, NPM1, POLR2H, ARFRP1, GRWD1, GUK1, INTS6, DNM2, POLR2G, TPX2, GSPT1, XAB2, CDC23, GTF2E1,
NUP50, POP1, GEMIN8, HNRNPK, MAT2A, KARS1, NOL9, GINS4, ELAC2, VPS28, SRSF7, EIF4A3, MARS1, SYMPK, WEE1, DDX18, NOL7, ABT1, RAD51C, SKP1, KIN, PES1, RRS1, NUP153, SAMM50,
LUC7L3, SMC5, BTAF1, CENPW, WDR3, EIF3D, DDOST, SNRNP70, DENR, MED31, PRPF8, VARS1, RRP9, RAE1, GTF2H2, NVL, CFAP298, LSM11, NRF1, IGBP1, RPS16, MAGOH, NMD3, CHCHD4, MFN2,
UPF1, TIMM9, SRSF10, BRF2, PAM16, EWSR1, DIMT1, LSM4, RBBP5, TBCD, NHP2, RSL1D1, TAF1B, FCF1, HEATR1, CLTC, U2AF2, THG1L, PFDN1, HAUS3, POLR3K, AAMP, PSMB2, C19orf53, AARS1,
POLR3A, NARS1, CCT6A, DHX8, SPDL1, RAD1, GNL3, MTPAP, HAUS1, RPL18, ORC4, PGD, DDX49, RPA2, PYROXD1, EIF2S3, UTP25, ATP6V1E1, HDAC3, CIAO2B, IMP4, NELFA, TANGO6, RBBP6, SYF2,
RPP14, CDC5L, EIF2B4, NOM1, PSMA7, DDB1, BYSL, DUT, PRPF4, RRM2, PDCD11, NUP133, CHMP2A, WDHD1, POTEM, NAA15, XRN2, PSMC3, ARCN1, RPP21, MCM5, ZBTB35, TRAPPC8, GPN1, TP53RK,
ENY2, COPG1, FDX2, RPS27A, NOP16, INTS2, PSMB5, OSGEP, EXOSC9, VDAC1, DCTN6, EXOSC4, ELP1, SUPT6H, TARS1, H2AC14, DDX59, SMC4, UFD1, PNO1, EXOSC3, FNTA, EXOSC2, ILF3, CDK9,
RPL27, EIF1, BCLAF1, EXOSC7, MED12, DR1, PPIA, STRAP, RNPC3, SMC3, ATP5MG, SYS1, TOMM40, LARS1, ARGLU1, PRAMEF6, DDX21, MAD2L2, CENPC, TUBGCP6, IPO7, NMT1, NIP7, SLU7, UTP15,
CCNH, LETM1, H2AB1, TELO2, RPLP0, DDX20, SNAPC3, FBXO5, RABGGTB, CENPN, SNUPN, CTCF, USP37, CHMP7, MTOR, NRDE2, RPS24, GTF3C5, SNRPB, TOP1, MZT1, DCTN3, TRMT5, RPS13, EIF2B3,
NUP43, FIP1L1, ATP6V1F, MCM6, NCAPG, PARS2, RIC1, NUF2, SNRPD2, RPLP1, SNW1, FARS2, SBDS, CDC123, GRB2, TNPO3, RIOK2, MYBL2, CIAO1, AP2S1, H2BC3, TPR, WDR82, PSMB7, PPP1R15B,
NAPG, PRC1, TARDBP, NAA38, RPL28, CAPZB, SNAP23, PPIL4, BRD4, SUPT4H1, PTPN23, HYPK, IPO13, ZFP36L1, SF3B4, VBP1, INTS4, WDR36, ZRSR2, ATP6V1H, HAUS7, GPKOW, DONSON, PDRG1, TSR1,
PWP2, ZCCHC9, PHAX, ARMC7, CDC20, SPCS3, TAF6, POLR1C, TOPBP1, RRP7A, CDK6, WARS1, PGS1, PPA1, RFC4, ATR, POMP, DHX36, COPE, RMP64, NAA25, STX18, NOL10, RBMXL1, HCFC1,
POLD2, CHAF1B, COPA, FARSA, TXNL4A, ETF1, UROD, URI1, RUVBL1, RPS9, RPL14, PPP2R1A, PPP1CB, NUDT21, IMP3, DDX10, ATP1A1, SPOUT1, RARS1, XRN1, INTS9, SNAPC1, DNAAF10, LSM10, ELL,
ELOF1, PPP1R12A, THOC5, THAP1, TAF10, HAUS6, EIF4E, TOMM22, THOC3, RAC1, EPRS1, NKAP, WDR70, DNAJA3, CRKL, MED28, SIN3A, NOB1, ANKLE2, H2BC9, SNAPC4, COPS6, BRIX1, AFG2B, DPY30,
SDE2, ELP3, DDX5, RNMT, TUBGCP3, H3C15, H2BC4, POLR2E, SNF8, MTREX, BRF1, YJU2, CPSF1, NELFB, YBX1, RFC3, LTV1, RTCB, PWP1, USP39, CMPK1, NOP14, SF3A2, PSMD4, POLR2I,
MVK, CCT7, MRPL17, DSN1, RPL22, MAX, SON, RHOQ, GBF1, TAF12, DNAJC19, LEMD2, NPLOC4, ARF1, ATP5F1C, CDC42, DYNC1H1, AIFM1, CENPE, CAMLG, CDC45, GNB1L, TICRR, RAD17, UBA2,
GRPEL1, SKIC8, TFRC, AQR, TPRKB, VIRMA, DMAP1, ANAPC4, MMS22L, ELP2, AFG3L2, NRDC, YARS2, CDK12, SAP18, RPL4, POLE2, ATP6V1D, MTIF2, NUP160, TSG101, IFITM3, GAK, NOL6, TAPT1,
GTF2H2C, HNRNPF, BCCIP, RNF113A, CAPRIN1, PDCD2, WDR12, SNRNP48, CLNS1A, NUCLEOLIN, TIAL1, PREB, TIMM44, INTS1, TEX10, CDK11A, RPE, INTS7, SLC35B1, RPAP3, UBAP1, TUT1, NSA2, COPS8, POLE,
NUBP2, RPF1, POLR3F, PRP4K, GET3, PDCD7, GEMIN7, MRPL34, CSTF3, SEC61G, ISCA1, CRCP, BOP1, WDR7, ATP5F1D, POLD3, RRP1, SOX2, RBM19, MMS19, SFPQ, THOC7, HNRNPC, BMS1, POLR3C,
PSMG3, H2BC13, ANAPC5, RNF4, MCTS1, CDC73, ALG11, NUP35, SSB, ATP6V1G1, CSNK2B, HSPD1, NOC2L, PLRG1, H3-4, SRRM1, NAPA, NSMCE3, RGP1, SHQ1, SAP30BP, HAUS5, METAP2, TRAPPC11, DPH3,
NOPCHAP1, MRPL11, ZNG1A, SNAPC2, MOCS3, NUP205, TMEM242, TRIM49D1, BUD23, NSMCE4A, MED17, CAB39, SGO1, TUBGCP2, SETD1A, KRTAP9-4, OIP5, FCGR1BP, SSRP1, NUDC, CTNNBL1, TIMM10, ATXN10, PPP2R2A, SFSWAP,
SF3A1, DNMT1, OPA1, CCT5, CLSPN, AK6, SRFBP1, RTEL1, RPP30, GTF3C1, HUWE1, RPL35A, MED22, NLE1, NRBP1, TPT1, GOLGA6A, CTU1, GTF3C2, ATL2, ITGB1, ARPC4, CCDC59, SKA1, MRTO4,
KAT8, GARS1, MT1E, CUL3, GPS1, SMNDC1, ILF2, PMF1, ZWINT, QRSL1, CEP192, NAA20, RPAP1, MRPS14, USPL1, POM121C, MCM4, RPS10, PPP1R7, UTP23, MPHOSPH10, MRPL57, VPS37A, MCRS1, DBF4,
FECH, TAMM41, RPL35, PSMD14, GEMIN5, BOLA3, KRR1, TAF1C, PTPN11, SMG7, GEMIN4, MRPS10, PFAS, ELOC, DDX52, HUS1, EIF3G, MRPL10, USP36, EIF3M, SNRNP35, ZNG1C, POLR1E, TFIP11, TRAPPC2,
MEPCE, PSMD1, HTATSF1, PMF1-BGLAP, PKM, PRPF18, YJU2B, SNRPB2, AATF, INO80, TTK, TDP2, DDX46, WDR25, RPS6, RPS2, KRTAP5-6, H2BC6, DHFR2, TRMT6, SMG5, CIAPIN1, ATP6AP2, DPAGT1, NFYB,
GFER, SCFD1, TOMM20, TUFM, SNRNP40, TRNAU1AP, KRAS, ZNF407, LCMT1, UBA1, AFG2A, GMNN, 729574, TBP, UBB, RACGAP1, SRP68, TTI2, EXOC2, PYURF, TBL3, RAMAC, TUBGCP5, TINF2, UBA3,
GTF3C4, RPP40, ADAT3, ING3, MED27, YPEL5, PSMC1, YAE1, NOP9, PLA2G10, EXOSC5, TFDP1, PPP1R2, SF3B1, SRRT, NUP98, UBE2L3, POTEI, TAF1, INTS3, NOP10, EIF2S1, TMA16, WDR55, VMA21,
MCM3, TTC4, ORC1, U2SURP, URB1, H2AC6, LIN52, DNLZ, PPME1, POLA1, SLC4A7, DCTN5, MRPL4, PISD, MRPS34, SRP9, RMP24, CRLS1, IMMT, NPAT, HMGCR, HAUS2, TXNRD1, MED9, GNL3L,
IER3IP1, EIF3J, RNF20, TXN, PTBP1, MRPL36, PMPCA, SEM1, MED30, TIMELESS, DDX27, BUB1, MED18, H2BC11, USP10, MED7, CYCS, AIRIM, METTL14, RFC2, POC1A, ZNF335, ZNHIT6, POLR3E, CCT2,
TAF13, ARF4, H4C11, PPP1R10, RPS19BP1, ZBTB17, GFPT1, HNRNPM, RINT1, ASCC3, ATP5PO, PSMG2, MRPS5, RBBP8, POP7, ESF1, AHCTF1, GTF3A, POLR1A, PCF11, URM1, DHX38, ARPP19, POTEJ, HIKESHI,
FUBP1, CCAR1, HINFP, NUMA1, SENP6, UTP11, WNK1, MRPL47, GTF2IRD2B, COG3, GTF2F2, LSM6, SLC25A3, SRSF6, DIS3, LCE1A, H2BC15, PSMD2, TRRAP, ANAPC2, RBSN, GTF3C3, GPN3, RFT1, GFM1,
CPSF6, CHD4, MED24, METTL17, DHX16, SLC39A7, ELP6, COPS2, PCYT1A, HNRNPU, GEMIN6, PELO, NUP85, NUP214, MTBP, GTF2A1, VEZT, MRPL37, MAU2, ALG13, RASGRP2, RAD21, SSBP1, VPS13D, SUGP1,
FAM32A, HSP90B1, CCT4, RPTOR, NAA10, HSCB, THOC1, EXOSC8, GSK3B, TRMT61A, MRPS21, TRAPPC5, CYFIP1, ISG20L2, HAUS8, NFYC, ECT2, ACIN1, UTP18, SNAPC5, TLK2, TERF1, TAF8, CHAF1A, NUP62,
EIF3H, TIMM50, ZNF574, ATP5PB, ZNF207, MRPS22, NIPBL, CHORDC1, DROSHA, BARD1, ARPC2, HARS1, DHX33, ISCA2, WDR5, ABCF1, EEF1B2, CACTIN, NSMCE2, PSMA4, CENPL, RBM22, CHCHD3, PNN, SRCAP,
PFDN6, GNL2, DDX23, EIF3E, H2AC17, XRCC3, NUP54, SDHC, EIF3K, PRPF6, GYPE, ERCC6-PGBD3, MRPL27, HSD17B10, CHERP, ARPC3, PTDSS1, ZNF492, DNAJC17, MRPL55, TACC3, CCDC174, YWHAE, KRTAP4-2, RBM48,
EFL1, IGF1R, MASTL, VPS29, OTOP1, KRTAP4-11, EXOC3, UQCRQ, TADA2B, SMS, RABGGTA, ZFC3H1, ELP4, LIMS3, LIN9, LGALS9C, NDC80, LSG1, POLRMT, MRPL41, SPCS2, ISY1, GOSR2, MRPL43, WTAP,
MED26, TM2D2, PTPA, GEMIN2, RPL37, SKA2, MRPS33, MRPL35, TIPRL, ATP5F1B, PSMC2, NASP, RAD9A, POLR2M, INTS15, IGLON5, NARS2, COA5, DNAJB6, NDUFB1, INTS10, INTS8, NFRKB, PTK2, LIN28A,
BCS1L, GATB, RBM28, DAP3, NCKAP1, URB2, CDC6, MRPS16, YKT6, AP2M1, NOL8, CUL1, KIF4A, MRPL44, INCENP, CDCA8, LGALS9, EDF1, PNISR, ELOB, SLBP, VPS18, ZC3H8, PDPK1, PLGLB2,
PRPF3, PIK3C3, KRTAP5-1, DUXA, XPO1, UQCRC2, CTU2, DHX30, NAE1, NBAS, ILK, PDCD5, ADSS2, BDP1, TAF1A, GTF2H3, REV3L, EXOC1, C1D, NDUFB9, PGAM4, WAC, SKP2, SMARCE1, SLC25A38,
MRPS18A, SF3B2, NHLRC2, MRPS6, EIF2S2, MED16, NELFE, UBE2D3, PPRC1, TM2D1, SUDS3, AARS2, NOTCH2NLA, AMBRA1, ACLY, MRPL28, EIF5AL1, UQCRFS1, COXFA4, EIF3C, KIF18A, SBNO1, VPS53, CENPI, DNAJC8,
CLASRP, RTF2, PNKP, DNAJA1, STN1, EIF5B, FAU, UTP14A, YTHDC1, MRPS11, HCCS, RRP15, PABPN1, PTP4A1, MCPH1, EIF5, C12orf75, STT3A, BUB1B, OSBP, MESD, UQCR10, YY1, CDCA5, RNGTT,
COPZ1, UBE2NL, H2BC8, MT1B, SMC2, MRPS27, TGIF1, RBM8A, RGPD2, GGTLC1, NUP58, MRPL3, FSAF1, ANKRD49, JTB, OGDH, POU2F1, DDX3X, MED10, ATP6V0B, MOB4, LCE2C, SPDYE1, LCE2D, FRG2C,
COX19, KRTAP5-11, UCHL5, MRPL20, MRPS25, PIK3CA, CEBPZ, DDX24, H2AC18, COX17, FKBPL, PRIM1, NDOR1, TP63, NOL12, CHMP5, LENG8, VMP1, WDR83, MRPS35, ANAPC11, TARS2, PARL, DDX28, GGNBP2,
ARID4B, INTS12, DLST, SDHB, PELP1, FXN, MPHOSPH8, KRTAP19-6, ATP6AP1, PRAMEF22, METTL16, MPHOSPH6, PRKRA, RHOA, KATNB1, MED19, WARS2, ACTR3, TNPO1, VPS54, NSMCE1, DDX41, TFAM, ZC3H13, MTO1,
POTEG, PAXBP1, PTCD3, ZNHIT3, IARS2, INTS5, ACTR6, MCL1, ADAT2, RBMX2, MRPL48, BNIP1, NDUFA8, SAP130, OLA1, MCM10, RANBP2, EHMT2, KCNJ9, KRTAP5-3, COG4, SERBP1, KAT5, SSX2, CELSR2,
CAP1, KRTAP5-10, TSEN2, MED21, RBM42, LDHA, TAF7, TKT, PDSS1, LCE1F, TAF2, TMEM167A, TRPM7, HNRNPA2B1, GGTLC2, TRIM49, NDUFB7, PPT2, MYBBP1A, BANF1, NFYA, PPP2R5E, XRCC2, TMEM258, VRK1,
TMEM183A, MRPL24, MRPL46, XPOT, USP5, RRP36, CTC1, GAR1, RPRD1B, ESS2, RNPS1, GLI1, NFE2L2, CASTOR3P, LIMS4, MTG2, TRMT10A, GINS3, CENATAC, POLR1D, NOC3L, MRPS23, TSEN15, NDUFA3, MRPL14,
GCSH, EIF1AY, ORC2, MRPL45, LAGE3, NDUFB3, MRPS26, DEFB114, H2AC12, MIS18BP1, NCKAP5L, POLR1G, FAM25A, NKAPD1, COX6B1, PQBP1, ORC5, PIGY, SUCLA2, KRTAP21-1, MRPL18, NOLC1, PRAC1, SOFU1, RTTN,
PHF5A, FTSJ3, RABL2A, RNF123, PSMC4, LRPPRC, MTRF1L, COX20, TM9SF2, MRPL38, TSEN54, CHCHD1, FCGR1A, DGCR8, VPS45, ZCRB1, ZMAT5, SNRPC, EPC1, UQCRC1, SPPL3, CDK2, COG1, NAA30, ACTB,
ACTG1, USP9X, BACC1, HGS, BUD31, CDK7, CHST8, PIGC, FAHD2B, ASIC1, CDC40, NDUFB6, G6PD, STIL, IPO9, COPS3, TAS2R10, KCTD9, DNAJC9, DYNLL1, ALG5, ASH2L, TADA3, COX5A, THAP5,
MRPL9, HSPA14, PABPC1, EGR2, CMC1, AASDHPPT, IDH3A, AK4, CNOT7, CXCL2, SURF6, PPP1R11, NDUFC2-KCTD14, DPPA3, HMGB3, PSMD8, SCAF1, KRTAP4-8, YME1L1, MATN4, TFB1M, OSTC, SRPRB, PRPF39, EBNA1BP2,
KDM1A, HAPLN2, MIS18A, MRM2, VPS35L, DEFB129, MRPS2, RAB1A, ARL1, COMMD3, UPK3BL1, PRDX2, RAB6A, SNRPA, NAA35, GLRX5, ICE1, UGT1A7, PRAMEF5, PPIE, BNIP3, ZNF705G, ZNF830, STRIP1, BCL2L1,
PSMG1, MRPS9, ZNF285, TBCC, NUFIP1, CRCT1, HEPN1, IFNL2, TEN1, LTF, FANCM, H4C14, SRP14, DRD5, RTF1, IDI1, ADRM1, KMT2B, LSM14A, NDUFA13, MED25, GART, MRPL19, LIMS1, UBAP2L,
DCTN2, SARNP, SLC9B1, SGF29, COPS4, USP8, EIF3L, TAF5, UBC, RAPGEF1, GPR61, RNF40, FAM91A1, SMURF2, NDUFC2, ANLN, PGBD3, SLC30A9, CSDE1, TIPIN, DDX39B, MRPS31, TRIP13, DOHH, AAAS,
BRD8, MRPL16, PAPSS1, UBE2C, SRF, SLC7A6OS, ZRANB2, TRAPPC13, AKTIP, LAMTOR3, ANKRD34B, SRSF11, CCDC93, NDUFAF4, ATP5PD, ACTR1A, VTI1B, MTRF1, GTF2H1, CCDC144NL, ZBTB39, C1orf74, HYOU1, MRPL50, THRAP3,
BANP, CCDC86, ALAS1, MRPL30, AURKAIP1, OXA1L, MTHFD1, H2AC7, TEFM, RTN4IP1, BET1, MTFMT, FMC1-LUC7L2, CFAP20, PUS3, NGRN, PPP4R2, CA5A, RNASEK, LEMD3, KHSRP, ARL4A, SLC25A26, H2BC5, DEFB103B,
ARMC10, FKBP1A, GTF2H4, POM121, SVBP, YEATS2, ZNF143, CRISP1, KANSL1, SLC25A33, AMD1, NACA2, TMED10, SAE1, AMY2A, MRPS28, WDR48, MRPS24, LCE5A, VHL, H2AJ, PFDN4, KDM8, REEP2, ZZZ3,
LARS2, PSMD7, PRDM10, ENO1, NPC1, FAAP24, LCE2A, RBM39, VMA22, H4C6, EIF2B1, RPS25, HSF1, NDUFA6, HSPA5, NRAS, TUBB2B, CMC2, CCNYL1, ZNF236, EIF4G2, IL3, SPIN3, ZNF730, NDUFB5,
APC, NEK1, FAM50A, ACACA, BAZ1B, FAM185A, RAVER2, F11R, TRMT11, FAR2, ARL11, ARID2, TSR3, TRIM37, EP400, CD3D, SYT15, SCARF1, RPAP2, ATMIN, HLA-B, EXOSC10, SSX4, KMT2E, APIP

Cells: PCI-38 (Cancer Cell Line)
Setup: Timecourse, 14 Days
Phenotype: cell proliferation
